Organism: Homo sapiens
Source: Enrichr library L1000 Kinase and GPCR Perturbations
Set type: genes differentially expressed after knockdown, knockout, mutation or overexpression of the named gene
Resource: https://clue.io/

Up-regulated or higher (300):
A2M, ABCB1, ABCC5, ABHD14A, ADAM22, ADAM30, ADARB2, ADRA1B, AGTR2, AKAP4, ALMS1, AMELX, AP4E1, ARPC5L, ASCL2, ASIC1, ATIC, ATP6V0A4, ATP7B, BARX1, BBS9, BMP8B, BPESC1, BRS3, BTRC,
C1QL1, CACNA1F, CACTIN, CALM3, CATSPERB, CATSPERG, CCDC181, CD22, CD28, CDH7, CDY1, CDYL, CEACAM6, CEP131, CEP290, CFAP68, CFAP74, CFHR5, CLCA3P, COLEC10, COQ8B, COX17, CPSF6, CPVL, CRELD2,
CRYBA2, CRYBB1, CRYBB3, CSTF2, CTAG2, CTAGE1, CYP7A1, DCAF15, DHRS7, DHX34, DOP1B, E2F1, EDDM3B, EHMT1, ELK4, ELSPBP1, EPB41L4A, EPS15L1, EXOSC2, FAM13C, FAM204A, FAM224A, FARS2, FBXO4, FGF12,
FGF22, FKBPL, FOXRED2, FUT9, FXN, G3BP1, G6PC2, GAN, GDAP2, GDF11, GFER, GJA9, GLB1, GLP2R, GLRA2, GML, GNAT1, GNB1L, GNL2, GP5, GP6, GPR3, GPR85, GPX5, GTF2E2,
H2AC4, H2BC9, H3-3B, H4C6, H4C7, HDLBP, HES2, HEXA-AS1, HHEX, HIRIP3, HOXB5, HRH4, HS3ST3B1, HTN1, HTR7, HUS1, IFNA1, IFNA2, IFNA21, IFNA5, IKZF1, IL12B, IL15, INCENP, ING2,
IQCH, IRGC, IRS4, ITGB3BP, JAK3, JUN, KCNB1, KIF24, KIF5C, KIR2DL1, KLHL28, KLRA1P, KNL1, KPTN, KREMEN2, KRT33B, KRT38, LARS2, LENEP, LETM1, LGALS13, LINC00588, LINC00837, LOC1720, LOC51145,
LOC57399, LPIN1, LRRC3, LSM3, LTA4H, MAB21L1, MAGEB3, MAGEB4, MAL, MAP2K5, MAP3K10, MAPK8IP1, MAS1, MCF2L2, MFN1, MGC13053, MIA2, MLNR, MOS, MROH9, MRPS18C, MSI1, MTA2, MTMR10, MUSK,
MZF1, NLE1, NOL10, NR5A1, NUDT7, NUFIP1, NXPH4, OPCML, OR10C1, OR12D3, OR2W1, OR7A5, OR7E156P, OR7E19P, P2RY4, PCDH11X, PCDHGA1, PDCD2, PDE6C, PDE7B, PFKFB1, PLAC1, PLSCR2, PON1, PPY2P,
PRIM2, PRKG2, PRODH2, PSMD5, PSMF1, PTH, PURG, PYGO1, QPRT, RAB1B, RABEP2, RABEPK, RABL6, RACK1, RAD54B, RBM41, RBMY2FP, RFPL3S, RING1, RLN2, RNF123, RNF126, RNF138, RPAIN, RPL39,
RPS2P45, RREB1, RXFP3, SEC23IP, SIGLEC8, SIM2, SKA1, SKP2, SLC22A17, SLC25A10, SLC25A22, SLC26A2, SLC2A8, SLC41A3, SLC6A9, SLC9A2, SLITRK3, SMG6, SMIM2, SMR3B, SNTB2, SOX21, SPACA1, SPATA1, SPO11,
SSTR1, STXBP5L, SUV39H1, SYNDIG1, TACC1, TAF7L, TAF9B, TCP11, THAP9, THOC6, TMEM156, TMEM161A, TPT1P8, TRAPPC3, TRMT44, TRPC7, TRPV5, TSEN2, TSR2, TSSK2, TTTY2, TUBB6, TXNRD2, UGDH, UMPS,
URB1, UTP18, UTP3, VHL, WIZ, WNT6, WWOX, XAB2, XPNPEP2, XPOT, XRCC4, XYLB, YLPM1, ZCCHC14, ZCCHC4, ZNF174, ZNF205-AS1, ZNF214, ZNF324B, ZNF446, ZNF471, ZNF480, ZNF549, ZNF771, ZNF780B

Down-regulated or lower (300):
ABHD17A, ABI2, ACHE, ACSL3, ADGRF1, AGER, AGL, ALKBH1, AMN, ANK2, ANKRD1, ANO2, APC2, APPBP2, ARCN1, ARHGAP1, ARHGEF17, ARL1, ARMCX4, ARSF, ASPA, ASPHD1, ATF2, B3GALNT1, B3GNT4,
B9D2, BAG1, BCL2, BEST2, BICRAL, BNIP3, BRAP, C11orf58, C1orf116, C3orf18, CAAP1, CACNA1G, CACNA1I, CALM1, CANT1, CAVIN3, CBL, CCDC7, CCDC87, CD36, CD4, CD48, CDK11A, CELF3, CEMP1,
CFL1, CHMP2B, CHMP4A, CIDEA, CIDEC, CLBA1, CMPK1, CNPY4, CNTNAP1, CORO1C, CORO2B, COX7A1, CPM, CRY2, CSRP1, CTDNEP1, CTRL, CYP11B2, DCK, DCLK1, DLEU1, DLG2, DNAJB12, DSCAM, EGF,
EGFL7, ELN, EN2, EPHA1, EPS15, ETV7, EWSR1, FAAH, FAM149B1, FAM168B, FAM66D, FAM89B, FERRY3, FFAR3, FGF16, FGF23, FICD, FMNL1, FMR1, FN1, FOXP3, FRK, FRY, FXYD7, GAPDH,
GATA3, GEMIN7, GHR, GJB3, GLRB, GMPPB, GNB1, GORASP2, GOSR2, GPN1, GPR162, GRIN2C, GTPBP4, HACD3, HERC1, HERC3, HLA-DRA, HPSE2, HTR1A, IAPP, IFI35, IFIT2, IFT52, IKZF5, IST1,
KAT8, KDM5C, KIF2A, KLHL22, KLK1, KPLCE, KRIT1, KRT1, KRT9, LCP1, LHFPL6, LILRA6, LINC00574, LINC01963, LINS1, LOC157627, MADD, MAIP1, MAP3K5, MAP3K6, MAPKAPK2, MAT2A, MBD4, MCM6, MED17,
MED8, MEF2D, MFF, MINDY3, MITF, MKLN1, MOBP, MR1, MTHFR, MTMR3, MTO1, MTOR, MTSS1, MYOF, NDUFA3, NECTIN1, NGRN, NKX2-5, NOL8, NPC1, NR3C2, NTRK3, NUMB, PADI1, PALS2,
PAPPA, PARP8, PART1, PCDH1, PDE11A, PDIA2, PDLIM5, PEAK1, PEX26, PEX7, PGAM2, PHTF1, PIH1D1, PIK3C2G, PIK3IP1, PITX3, PLA2G12A, PLEK, PNMA3, POFUT2, POLA1, POLD4, POLH, POPDC2, POR,
PPIG, PPP1R8, PPP2R2D, PPP2R5A, PRKAG2, PRRG2, PRX, PSMA1, PTPN21, PTPRG, RAB17, RAB40C, RBPJL, RER1, RETREG3, RFNG, RGR, RPL23A, RPL24, RPL27, RPL32, RPL9, RPS10, RPS18, RPS24,
RPS4X, SALL2, SAMD14, SCNN1A, SCTR, SCYL3, SEMA3B, SEMA4A, SEMA6B, SEPTIN11, SEPTIN2, SEPTIN8, SLAMF7, SLC10A3, SLC13A2, SLC14A2, SLC25A14, SLC26A1, SMOX, SMTN, SMYD3, SOCS3, SPCS3, SRRM1, SRSF10,
SSR4, ST3GAL2, STAG2, STOML1, STX11, TALDO1, TES, TGM2, THEM6, THRA, TMEM176A, TMEM242, TMEM33, TMEM50A, TNFSF12, TNIP1, TNR, TNRC6B, TOGARAM1, TONSL, TPT1, TRAC, TRIB2, TRIP11, TRO,
TUBBP5, TUSC3, UBE2D3, UBE3A, USP15, VIPR2, VPS35L, VPS39, VPS53, VPS72, VSIG10, VSTM4, WNT2, YBX3, ZC3HAV1, ZKSCAN7, ZMYM1, ZMYM6, ZNF175, ZNF185, ZNF253, ZNF264, ZNF304, ZNF415, ZNF623

Gene set: MYLK2 knockdown 96h HT29
